Gene set: Rapamycin_NCI-H460
Species: Homo sapiens
Database: Harmonizome dataset Tahoe Therapeutics Tahoe 100M Perturbation Atlas
Description: Rapamycin perturbation in NCI-H460 cell line (Tahoe Therapeutics)
Set type: drug perturbation
Association: gene-drug perturbation associations by differential expression of gene following drug perturbation
Measurement: gene expression by RNA-seq

Increased expression (100):
PM20D1 KYNU SMOC1 EEF2 COL8A1 ZSWIM6 PDLIM5 SPOCK1 PDE10A CTIF FMNL2 DYNC1H1 FNDC3B FTH1 PCBP2 ARIH1 VCL DOCK4 TGFBR1 SMAD2 INTS6 HERC4 HSPA5 SPAG9 P4HB
ITPK1 MYOF SPTBN1 ABL2 SH3KBP1 ATP2B1 AUTS2 GAPDH AKAP13 GPRC5A CXCL8 FLNA NR4A2 HSP90B1 CHD1 ATP1B3 BMP6 IGFBP3 RAB7A EPHA4 CNOT1 MCTP1 CREB3L2 ERO1A NCOR2
GRAMD1B CRIM1 POTEF DST CTBP2 FNIP1 NHS NR4A1 HDAC4 HUWE1 HNRNPC LAMA5 OXSR1 ELL2 TRIO IRS2 TRA2A ANTXR1 PMEPA1 ATXN1 EZR PLEKHA5 AADAC B4GALT1 HILPDA
NUP58 PABPC1 PRKN SQSTM1 EXT1 COPA HIVEP2 WAC HELZ BASP1 BSG PTPRM FAM168A PHLDA1 FOXK1 RNF145 MAFK SRGAP1 MMAB LDHA OGDH NFAT5 RAD51B SPTAN1 FBXL7

Decreased expression (100):
- NAMPT (nicotinamide phosphoribosyltransferase)
- EFNA5 (ephrin A5)
- CYP1B1 (cytochrome P450 family 1 subfamily B member 1)
- TM4SF1 (transmembrane 4 L six family member 1)
- VIM (vimentin)
- TPT1 (tumor protein, translationally-controlled 1)
- PTMA (prothymosin alpha)
- SEMA3A (semaphorin 3A)
- TXNRD1 (thioredoxin reductase 1)
- FN1 (fibronectin 1)
- GDA (guanine deaminase)
- ADAMTS6 (ADAM metallopeptidase with thrombospondin type 1 motif 6)
- TFPI2 (tissue factor pathway inhibitor 2)
- RPS6 (ribosomal protein S6)
- CTSL (cathepsin L)
- TMSB10 (thymosin beta 10)
- RPLP1 (ribosomal protein lateral stalk subunit P1)
- RPL26 (ribosomal protein L26)
- RPS24 (ribosomal protein S24)
- SMYD3 (SET and MYND domain containing 3)
- SLC7A2 (solute carrier family 7 member 2)
- RPL37A (ribosomal protein L37a)
- PTGR1 (prostaglandin reductase 1)
- STC1 (stanniocalcin 1)
- RPL36A (ribosomal protein L36a)
- PTPN12 (protein tyrosine phosphatase non-receptor type 12)
- RPL12 (ribosomal protein L12)
- RPL31 (ribosomal protein L31)
- TMX4 (thioredoxin related transmembrane protein 4)
- RGS2 (regulator of G protein signaling 2)
- RPS12 (ribosomal protein S12)
- HLA-B (major histocompatibility complex, class I, B)
- RPS8 (ribosomal protein S8)
- PLCB1 (phospholipase C beta 1)
- SOX4 (SRY-box transcription factor 4)
- TGFBI (transforming growth factor beta induced)
- OSMR (oncostatin M receptor)
- ZC3HAV1 (zinc finger CCCH-type containing, antiviral 1)
- WARS1 (tryptophanyl-tRNA synthetase 1)
- RBMS3 (RNA binding motif single stranded interacting protein 3)
- SLC39A8 (solute carrier family 39 member 8)
- COL4A5 (collagen type IV alpha 5 chain)
- BMERB1 (bMERB domain containing 1)
- NALF1 (NALCN channel auxiliary factor 1)
- RPL38 (ribosomal protein L38)
- RPL35A (ribosomal protein L35a)
- CDH13 (cadherin 13)
- NRCAM (neuronal cell adhesion molecule)
- RPS27A (ribosomal protein S27a)
- SRGN (serglycin)
- INHBA (inhibin subunit beta A)
- RPL19 (ribosomal protein L19)
- ITGA2 (integrin subunit alpha 2)
- S100A6 (S100 calcium binding protein A6)
- TENM3 (teneurin transmembrane protein 3)
- MFF (mitochondrial fission factor)
- ZMYND8 (zinc finger MYND-type containing 8)
- TFPI (tissue factor pathway inhibitor)
- RPL34 (ribosomal protein L34)
- SERPINB2 (serpin family B member 2)
- SEMA3D (semaphorin 3D)
- IFIT3 (interferon induced protein with tetratricopeptide repeats 3)
- RPS27 (ribosomal protein S27)
- RPS19 (ribosomal protein S19)
- TBXT (T-box transcription factor T)
- RPL9 (ribosomal protein L9)
- BCAS3 (BCAS3 microtubule associated cell migration factor)
- RPS3 (ribosomal protein S3)
- RPS29 (ribosomal protein S29)
- RPL37 (ribosomal protein L37)
- RPS21 (ribosomal protein S21)
- SLC16A6 (solute carrier family 16 member 6)
- NCKAP5 (NCK associated protein 5)
- PALLD (palladin, cytoskeletal associated protein)
- MDM2 (MDM2 proto-oncogene)
- LRRFIP1 (LRR binding FLII interacting protein 1)
- NUCKS1 (nuclear casein kinase and cyclin dependent kinase substrate 1)
- RPS2 (ribosomal protein S2)
- B2M (beta-2-microglobulin)
- FOXC1 (forkhead box C1)
- RPLP2 (ribosomal protein lateral stalk subunit P2)
- RPLP0 (ribosomal protein lateral stalk subunit P0)
- TNPO1 (transportin 1)
- CDH11 (cadherin 11)
- RPS13 (ribosomal protein S13)
- CRLF2 (cytokine receptor like factor 2)
- ZBTB38 (zinc finger and BTB domain containing 38)
- ANK3 (ankyrin 3)
- MAP3K20 (mitogen-activated protein kinase kinase kinase 20)
- ERC2 (ELKS/RAB6-interacting/CAST family member 2)
- RPS23 (ribosomal protein S23)
- KIAA0825 (KIAA0825)
- RPS16 (ribosomal protein S16)
- GPAT3 (glycerol-3-phosphate acyltransferase 3)
- SEPTIN10 (septin 10)
- TNFRSF19 (TNF receptor superfamily member 19)
- TMSB4X (thymosin beta 4 X-linked)
- PARP4 (poly(ADP-ribose) polymerase family member 4)
- GPRIN3 (GPRIN family member 3)
- NPM1 (nucleophosmin 1)
